Stem-Cell 48H Transduction Adenoviruses GSE142131 1
Homo sapiens, Enrichr library RNAseq Automatic GEO Signatures Human

Study: GSE142131
Set type: genes differentially expressed between conditions of a GEO RNA-seq study

Up-regulated or higher (250):
RAMACL, PTK2, ITM2A, SLAIN2, PCDHGB6, HOMER2, CILK1, FOXP1, SOX6, AL513122.2, GDI1, SLMAP, PCDH9, CPT1C, MAP1B, ADIPOR1, LRRFIP1, ZSWIM6, GTF2E1, ASPHD2, CTSZ, PPT2, DZIP1L, SCRN1, SLC9A7,
FBLN5, IQCK, IDS, CEND1, PHF1, GPRIN3, PLPP2, ATP5PF, IGSF9B, SELPLG, ALAD, ADAMTSL1, SUPT20H, RP11-231C14.4, APOO, TPH2, SAT1, KIF3C, TCF4, KIAA1549L, PTPRZ1, TEC, PRELID2, SHC4, PTPRD,
WASF1, THBS4, ABCA5, RP11-693N9.2, ATP2B4, PFN1, KCTD13, PTMS, EIF3FP1, DYNLRB1, UBE2V1, PLOD1, CIPC, RNF111, SLC26A2, ZDHHC9, SRP14, ANKRD52, ZDHHC2, MSL3, WDR44, COL5A2, ELMO1, LDOC1, MYCBP2,
RGMB, TNFRSF10A, DEDD2, MET, RHOB, PMP2, SPECC1, WWTR1, CYB561, ANKRD13B, RUNDC3A, MARK2, TACC2, GRK5, ADAT1, CBLL1, ATF6B, TSPAN2, PAQR4, GNG2, JARID2, ABTB2, LCLAT1, FCHSD1, SEMA4G,
RIMS1, HID1, KIF1C, ADAM19, ZRSR2, SLAIN1, C2CD2L, CSNK1G1, CHD7, ZFHX2, PTPRM, SLC4A11, SPINDOC, PHYHIPL, CSAD, MLF1, ATF7IP, IRF6, KRCC1, HOOK1, SLC25A53, GTPBP2, MANSC1, LMLN, AP000275.65,
CHORDC1, NRCAM, SH3BP4, PODXL, SOS1, SYT11, FGD4, XPR1, YWHAH, SALL1, TUBA1A, MYO10, CDC42EP3, ARID5B, PAF1, GCNT2, STON1-GTF2A1L, KIDINS220, RNF5, ZMAT2, BANK1, UXS1, ANGEL1, FAM13C, FTH1P15,
MIMS2, FOSL1, PARN, FANK1, GTF2IP1, DCST2, KCTD1, TEX35, PINX1, HGD, GAB2, DST, CTD-2135J3.4, MACF1, RPS6KA5, HS3ST5, CRYBB3, ACE, SPRED3, PHF8, AGPAT1, SOX11, MAVS, PEDS1, STK10,
EFL1, TLCD4, GPM6B, PRDM2, CPNE5, GPR75, CEBPZOS, RP11-599J14.2, C6orf89, DAG1, ST7, ARHGAP28, FNDC3B, CLIP3, MPHOSPH8, ANKUB1, GPR85, DMTN, SPATA13, SHISA4, TSPAN14, LMTK2, NAV2, DGKH, SOX7,
IPO9, SLX9P1, ST8SIA4, TOX3, ULBP3, ARHGAP17, B3GALT2, BPGM, DROSHA, ATAT1, UIMC1, CASTOR3P, CHD3, ZDHHC3, CAMK2N1, EEA1, KLF5, DNAJC6, LRCH2, PALM2AKAP2, SOX21, METTL4, WWC2, AL109923.1, EPB41L4A,
CD109, SCD5, BMAL2, MEGF10, CDR2L, ADAMTS4, PGM2L1, PRRT1, ZNF609, CLDN18, PTGFRN, GPR55, INSR, PRDM1, CHD6, KIF3A, CDH2, TERF2IP, YIPF3, PTCHD1, ETV1, PTPRC, MYO5C, CFAP20, DDI2

Down-regulated or lower (250):
HSBP1, MFNG, HMGN2, FCGR2C, IL33, CABLES1, LCP1, PGRMC1, SLC44A1, UBA7, RP11-577H5.5, GALE, PRKCH, STX3, RPSA2, STARD4, ACAA2, SLC19A2, CAPN8, TNFAIP2, MTERF2, SDCBP, RAB38, IL6ST, FKBP5,
AC027612.6, LYVE1, FMC1-LUC7L2, ARRDC4, CCM2L, ANKRD37, RPS3A, LRR1, LGR4, FDX1, KSR2, CARD10, ERH, ZNF266, GGT5, AP5M1, PGRMC2, TMC8, SP6, TBXA2R, PRKAR1B, PLIN2, LRTM1, ST3GAL5, RPL36A,
QPRT, UNC5C, PDGFA, VWF, POP5, HSPB8, IMPACT, CALCRL, HSD17B4, KCNE3, ACP5, PAXBP1, TIAM1, IL18R1, DOK1, MATN2, EEF1AKMT3, LIN28B, MSH5-SAPCD1, BBS4, DYNLT5, RPS27A, PSMB10, ASB9, IFITM3,
EMID1, AMPD2, MFSD2B, NAXE, GRK2, IL33R, RPL21, QTRT1, CHTF18, PITPNM3, RPS18, PKDCC, CAPG, PRCP, LYN, TCN2, NUDT6, STARD13, HMBS, FOXC2, INSIG1, SCARF2, MYZAP, HTRA2, VILL,
STAB1, NUDT7, HLA-DRB1, LRG1, FAR2, CYRIA, BDH2, CD79B, BEX1, TSC22D3, GJB3, RPL7, AQP10, RHOBTB1, RCBTB2, NAAA, INPP4B, IFITM1, CDCP2, PLPP3, TIMP3, TMX2-CTNND1, GIMAP2, DDIT4, TAPBPL,
BGLAP, SPCS2, ZNF491, SH3YL1, UQCC2, TMC6, TLR3, RP11-62J1.3, CCN4, SNX5, KLHDC8B, LETMD1, ARL4A, CCDC34, SHLD1, DMXL2, HINT2, RDX, PCDH7, CXCL11, RPL34, SLCO2A1, HPGD, SNHG32, TMEM205,
HIBCH, RSAD1, CPM, HMCN1, RPS23, MAPK13, FAR2P2, PHYHD1, LAGE3, RP11-529K1.3, P2RY8, IFITM2, IVNS1ABP, NINJ2, ATP2B1, EEF1A1P4, AGMO, GALT, FP325317.1, TMPRSS2, VAMP8, RP11-692N5.2, GSTA4, AP2S1, RNF181,
SCARF1, ANAPC16, POLR2H, DDX60, JPH4, ACOT2, RPS8, TIMM8B, SELP, RPLP0P6, FGF2, DNPEP, TSC22D1, TMEM74B, POLE4, INS-IGF2, ABCG2, CLEC4GP1, MYO5B, RP4-539M6.19, TXNIP, TSPAN12, AP5S1, PRDX6, RIN1,
P2RX1, SPAG8, RPL31, H4C8, LIN28A, FAM110D, SORBS1, BTK, EVA1A, LINGO1, STAB2, CACNA2D3, ZBTB16, LRRC75A, SPAAR, SP110, TDRP, RPL9P8, TLE6, ALDH6A1, DLK1, BST2, RPS27, RPS12, VAMP5,
TMEM204, CDCA4, KAT2A, SDSL, RPL7AP6, FCGRT, RAP1B, ADCY4, PLVAP, TMEM9, GNGT2, CUTC, PLEKHO2, GSDMD, C3orf36, HDDC3, HSD17B8, RP11-673C5.1, SNAP25, ANAPC4, ZNF208, SMDT1, HMGN2P15, RPL10A, SHANK3
